Organism: Homo sapiens
Source: Harmonizome dataset NIBR DRUG-seq U2OS MoA Box Gene Expression Profiles
Set type: drug perturbation
Association: gene-drug perturbation associations by differential expression of gene following drug perturbation
Measurement: gene expression by RNA-seq

Increased expression (12):
- PPDPF (pancreatic progenitor cell differentiation and proliferation factor)
- RPL32 (ribosomal protein L32)
- BUD31 (BUD31 spliceosome associated protein)
- SRP14 (signal recognition particle 14)
- CKLF (chemokine like factor)
- KLHDC7B (kelch domain containing 7B)
- GNA12 (G protein subunit alpha 12)
- CDC20 (cell division cycle 20)
- PRAF2 (PRA1 domain family member 2)
- HSPB1 (heat shock protein family B (small) member 1)
- CST3 (cystatin C)
- RPS5 (ribosomal protein S5)

Decreased expression (25):
SND1 TPM1 PREB POFUT1 SMARCD2 SS18 ZNF655 ELOVL5 MRPS10 MTCH2 FRMD5 YBX3 ATF6 HDAC7 DESI2 SPCS3 EIF2AK1 CCNC NTAN1 DLL3 MRPL18 ARMC10 TOMM70 SAT2 ZNF747

Gene list: BF-69-DN58_0.01uM
Dose=0.01uM (Novartis)
